ADNP2
Homo sapiens, Harmonizome dataset CM4AI KOLF21J CRISPRi Gene Perturbation Atlas

ADNP homeobox 2.  (NCBI Entrez Gene Database, 22850)

Set type: gene perturbation
Association: gene-gene perturbation associations by differential expression of gene A following perturbation of gene B
Measurement: gene expression by RNA-seq

Increased expression (242):
ZNF556, RPEL1, LUZP4, CLDN22, MPP4, MAS1, THEMIS, PRR27, SMCO3, ZAP70, NAA11, C1orf141, UBL4B, OR2AJ1, PPIAL4G, PAEP, LYLDT1, CCR8, TREML2, FXYD3, AMPD1, ZC3H11B, CABP4, ABCD2, TRPM5,
LRRC72, CLCA4, FGF17, CHRM4, POTEA, GRAPL, ALLC, OR14A2, OPN4, FOXG1, GCSAML, ANGPTL5, ANGPTL6, PGPEP1L, GPR132, POTEF, MS4A6E, IYD, MS4A4A, GPR52, CYP26C1, KLHL33, MAGEB6, ERVFRD-1, PGAM4,
FAM180A, SLC22A10, PIGR, TAS2R5, FAM90A26, MEP1A, ALB, CSRP3, NKAPL, CEMP1, TRIM10, OR6C2, CD163, PRL, GOLGA7B, FABP6, LYZL6, RFPL3, DMBX1, TRPV5, TPTE, PAX8, MBD3L3, DDN, OR10A6,
CXorf65, CSH2, TMCO2, TKTL1, DAPP1, FOXR1, DEFB124, OR13H1, MYH1, CHI3L2, ZNF80, TRARG1, SIRPG, LRRC15, CIROP, PRR35, LY96, STING1, CCL17, APOC2, APOC4, GPX6, C3AR1, ZNF726, DRD5,
MUCL1, TAT, H1-8, CTSW, LHX5, LY6S, IL26, ADAM18, DRC7, GOLGA8N, GOLGA8Q, FOXS1, HLA-DQB2, ERLN, KCNA5, CCDC197, LINC02268, QRFP, TPSAB1, MYLK2, RBBP8NL, PRR20G, POU4F1, MSMB, PAGE4,
SLITRK1, CSAG2, CEBPE, PODN, EDN3, CT55, RBMXL3, PROX2, HGFAC, PYHIN1, SLC40A1, ATP4B, ONECUT3, HSPB9, LIMS3, MS4A5, CARNS1, UBQLN3, SYNE3, CPA3, C20orf202, TPSG1, CYP2A6, NANOGNB, CTAGE4,
CALHM1, RETNLB, AQP7, HTRA4, AQP9, SULT2A1, TFF2, APOBEC3A, VCX3A, C18orf63, LGALS1, C2CD4B, STYXL2, YRDC, TRIM5, TRPA1, PSTPIP2, BBC3, HCRT, UGT2B7, CPSF3, PICK1, MSH3, C11orf24, ADCY8,
AP1S3, GAS7, RALGDS, CWC22, PTN, CADPS, SMYD2, ZNF592, OLFM2, DIP2C, MXD4, TMEM201, TNRC6B, FOXK2, CCL25, IRGM, SPI1, ENTHD1, TMIGD2, CRBN, KCND3, MAMLD1, GRSF1, ADAM2, DGAT1,
DYNLT2, DRD2, MYH13, SLC7A4, RAB11FIP2, RLBP1, SFTPB, TRMT10A, ELAC2, AKR1C3, ETV3, NEK5, NOMO3, POU6F2, SLC71A2, SPINK13, CYC1, PLIN5, RBL1, CPS1, HTR1D, RGS6, GSN, MIDEAS, CD96,
FMN1, BST2, TDRD5, MCM7, KCTD16, PROX1, BRWD3, ISG15, C1orf210, ENO2, MSRA, SAFB2, ZNF280D, CD247, MAST1, TRAPPC13, PPP2R2C

Decreased expression (106):
C22orf42, POPDC2, CATSPER3, TMEM156, ANKRD2, GH1, COLEC10, TMIGD3, CLRN2, SCN10A, NXPE4, NLRP3, PRG2, GATA1, CPB2, C8orf74, PNOC, GPR137C, SMIM43, MCM4, PRSS57, PNMA5, MCHR1, MUC6, LRRC43,
OCIAD2, NUP210, NOX4, SFT2D3, ADNP2, CR2, MAP3K4-AS1, RAB3GAP2, RNF217, CFAP100, STAC, ZNF335, WASHC1, PHACTR2, HMG20A, ALG12, ZNF17, DCTPP1, P3H1, GGA3, ORMDL1, UMPS, PARD3B, RPL27A, MME,
PDCD11, RPL6, ASB16, C1GALT1, SP140, WDR46, GJA4, RAPSN, CACNG5, CACNA1D, MEIS2, FAM151A, APOH, KRABD4, CRYZ, DACT3, ITPRID2, PLCZ1, ANGPTL4, SPACDR, SLA, GRIN1, RSPH10B2, CPN1, TMTC3,
NACC1, NOL7, CCT2, SMCO2, MARCHF5, ERVH48-1, EPHA3, UGGT2, NUMBL, STAB2, RO60, HNRNPAB, MISFA, HIPK2, NPNT, PTP4A3, CORO7, RASL12, SIDT2, THOC1, MST1, METTL15, NDUFB9, ANKRD44, HHAT,
ALKAL2, INTS6L, SHB, PRSS53, DNAJC27, SBF1
